# CPC006 MCF7 6H-BRD-A31107743-0.09

Organism: Homo sapiens
Source: Enrichr library LINCS L1000 Chem Pert
Set type: genes differentially expressed after treatment with a drug or compound
Resource: https://clue.io/

Up-regulated or higher (65):
- SPPL2B (signal peptide peptidase like 2B)
- HERC6 (HECT and RLD domain containing E3 ubiquitin protein ligase family member 6)
- CPNE6 (copine 6)
- RFPL2 (ret finger protein like 2)
- ERC2 (ELKS/RAB6-interacting/CAST family member 2)
- CAPG (capping actin protein, gelsolin like)
- IFNA2 (interferon alpha 2)
- SRGN (serglycin)
- PLXDC1 (plexin domain containing 1)
- POP5 (POP5 ribonuclease P/MRP subunit)
- SLC22A5 (solute carrier family 22 member 5)
- RNASEH2A (ribonuclease H2 subunit A)
- CNTN1 (contactin 1)
- ASRGL1 (asparaginase and isoaspartyl peptidase 1)
- ATP2C1 (ATPase secretory pathway Ca2+ transporting 1)
- BRAP (BRCA1 associated protein)
- SSTR3 (somatostatin receptor 3)
- SSBP2 (single stranded DNA binding protein 2)
- SQLE (squalene epoxidase)
- NQO2 (N-ribosyldihydronicotinamide:quinone dehydrogenase 2)
- PLXNB1 (plexin B1)
- BUB1 (BUB1 mitotic checkpoint serine/threonine kinase)
- RIMS2 (regulating synaptic membrane exocytosis 2)
- PLS1 (plastin 1)
- RPA2 (replication protein A2)
- XPO7 (exportin 7)
- PLS3 (plastin 3)
- PODXL (podocalyxin like)
- GDI2 (GDP dissociation inhibitor 2)
- PLSCR2 (phospholipid scramblase 2)
- YJU2 (YJU2 splicing factor homolog)
- PDLIM1 (PDZ and LIM domain 1)
- SLC30A10 (solute carrier family 30 member 10)
- FDFT1 (farnesyl-diphosphate farnesyltransferase 1)
- BLOC1S1 (biogenesis of lysosomal organelles complex 1 subunit 1)
- ENDOU (endonuclease, poly(U) specific)
- SLC27A3 (solute carrier family 27 member 3)
- EPN2 (epsin 2)
- SLC22A1 (solute carrier family 22 member 1)
- FAM131B (family with sequence similarity 131 member B)
- DNAH9 (dynein axonemal heavy chain 9)
- CHST5 (carbohydrate sulfotransferase 5)
- GRTP1 (growth hormone regulated TBC protein 1)
- PLXNA1 (plexin A1)
- SOD2 (superoxide dismutase 2)
- C5 (complement C5)
- POLR3F (RNA polymerase III subunit F)
- RFX1 (regulatory factor X1)
- NUBP2 (NUBP iron-sulfur cluster assembly factor 2, cytosolic)
- PLVAP (plasmalemma vesicle associated protein)
- FSCN1 (fascin actin-bundling protein 1)
- SRPK3 (SRSF protein kinase 3)
- CASP10 (caspase 10)
- SRC (SRC proto-oncogene, non-receptor tyrosine kinase)
- SNAPC3 (small nuclear RNA activating complex polypeptide 3)
- CSHL1 (chorionic somatomammotropin hormone like 1)
- CAD (carbamoyl-phosphate synthetase 2, aspartate transcarbamylase, and dihydroorotase)
- ADH5 (alcohol dehydrogenase 5 (class III), chi polypeptide)
- CCL25 (C-C motif chemokine ligand 25)
- PLP1 (proteolipid protein 1)
- ARHGAP25 (Rho GTPase activating protein 25)
- ADCYAP1 (adenylate cyclase activating polypeptide 1)
- PLSCR4 (phospholipid scramblase 4)
- SERPINB3 (serpin family B member 3)
- SLC38A6 (solute carrier family 38 member 6)

Down-regulated or lower (10):
- JTB (jumping translocation breakpoint)
- ITIH4 (inter-alpha-trypsin inhibitor heavy chain 4)
- YRDC (yrdC N6-threonylcarbamoyltransferase domain containing)
- ZNF148 (zinc finger protein 148)
- GFPT1 (glutamine--fructose-6-phosphate transaminase 1)
- DOP1A (DOP1 leucine zipper like protein A)
- KCNQ2 (potassium voltage-gated channel subfamily Q member 2)
- BBIP1 (BBSome interacting protein 1)
- DOCK6 (dedicator of cytokinesis 6)
- EXT1 (exostosin glycosyltransferase 1)
